# Genes Down-Regulated In Htt-N171-19Q Changed Genes In Rat Striatal Neurons GSE1918

Organism: Homo sapiens
Source: Enrichr library HDSigDB Human 2021
Set type: gene signatures collected for Huntington's disease research
Resource: https://www.hdinhd.org/

Genes (12):
- KCTD13 (potassium channel tetramerization domain containing 13)
- TCAP (titin-cap)
- MAOB (monoamine oxidase B)
- MBP (myelin basic protein)
- MARCKS (myristoylated alanine rich protein kinase C substrate)
- THRSP (thyroid hormone responsive)
- IMPACT (impact RWD domain protein)
- AHNAK (AHNAK nucleoprotein)
- LMO4 (LIM domain only 4)
- IGSF1 (immunoglobulin superfamily member 1)
- ANGPTL4 (angiopoietin like 4)
- CARTPT (CART prepropeptide)

Study: GSE1918
